Gene set: Igf1r knockout mouse GSE32936 sample 1929
Species: Mus musculus
Database: Enrichr library Gene Perturbations from GEO
Study: GSE32936
Set type: genes differentially expressed after knockdown, knockout, mutation or overexpression of the named gene
Resource: http://www.ncbi.nlm.nih.gov/geo/

Up-regulated or higher (308):
Kctd7, Gabra4, Calcr, C3ORF84, Prkcq, Pla2g10, Kirrel2, C4ORF17, Or8b8, Lpar3, Ccer2, Hoxc5, Ihh, Dnaaf19, Celf3, Grpr, Shisa6, Krt78, TAS2R14, Cst5, Hmgb4, Efr3a, Dapl1, C11ORF88, Or52b2,
Cpb1, Cntn6, Ro60, Cxcr2, Tex11, C9ORF172, Vps37a, Clec9a, Itgad, Slc45a2, Il6, Ky, Sytl4, Gpr35, Ugt2b5, Cdh22, KIF4A, Mrtfb, Cep72, Nrl, Krt4, Wnt8a, Rtl3, Flacc1, Kcnn1,
Fut1, Drc12, Per2, Gcnt3, Il25, Saxo1, Fgfbp1, Atoh7, Smtnl1, P2ry10, Fam163b, Ypel4, Tacstd2, Hells, Ccl2, Fbxo41, Tac2, Tex101, Agr3, Sftpd, Dnajc22, OR4D9, Pbx4, Cdk16, Cotl1,
Prss55, Stat4, Nrip3, Esco2, Hoxa13, Or4d2, Gk2, Adh4, Sec14l4, Scnn1b, Gpr63, Cerkl, Rad54l, Htr2a, Gldn, Tbx4, Serpina6, Zmynd10, Slc5a8, Lrrc4, Ccdc154, Cyp1a1, Pcdhb7, Cad, Gckr,
Plekhn1, Chga, Gas2l2, Gse1, Rax, Or10w1, Ucn2, DEFB119, Slfnl1, Prss56, Plg, Magee2, Snca, Col28a1, Ttc9b, Plekhg1, Pdzk1ip1, Prss42, Zfx, Shbg, Krt39, S100a14, OR2G6, CXORF36, Cndp1,
Fam131b, CCT8L2, Pinx1, Or5m3, Gpr176, Cabp4, Gipc3, Or6x1, Lca5, C1ql4, Cftr, Nkx6-2, Msh5, Dbp, Cttnbp2, OR51T1, DEFB116, Sos1, Dnase1, Ccdc40, Frmd6, OR2T8, Or5m10, Or1m1, Kif2b,
Rab36, Cldn24, Tbx21, Spry2, Fzd5, OR1L6, Calml3, Zdhhc15, OR13C8, Or4q3, Il2, Fcgbp, B3gnt7, Zfp551, Spatc1, Plekhg6, Slc10a4, Zan, Fgb, C9ORF43, Vpreb1a, Efcab3, Or10a3, Wdr72, Rnf208,
Asb9, Agr2, Naif1, Xkr4, B3galt5, Tmem221, Myo7b, Ppp1r36, Rtl1, Gpr151, C7ORF62, Lilra5, 1700024G13Rik, Psca, Tmem169, Usp44, Cckar, OR7G1, Katnal2, Tmprss12, Hnf4a, Bsn, Catsper4, Clic6, KIAA1147,
Gpr174, Pgpep1l, Cenpi, Baiap3, Ppp1r18, Fam170a, Olig1, Lzts1, Nanos2, Nmbr, Or10g3, Coro2a, OR51B2, Ggt1, ZNF420, Or10a4, Krt77, Rlbp1, Gpr75, Unc13a, Sgms2, Wdr1, Il9, Strc, OR13F1,
Krt15, Or6k2, Or5v1, Zfp42, A1bg, Gpc2, Spata4, OR1E2, Chat, Or2a25, Dnajc5g, Kcnj9, Mei1, Anxa10, A4gnt, Tgm7, Rragb, Papolb, Adgrf1, Myh4, Anapc5, Taf4b, Tll2, Or8d4, SLCO1B3,
Ankdd1b, Pde8b, Ldhc, Sgtb, Tcfl5, Dzip1l, OR7D4, Ager, Trim15, Oaz3, Gpr135, Lrriq4, Kcnj1, Dlx5, Or11h4, Or52m1, Clca2, SULT1C3, Zcchc12, Cd40lg, Rnf151, Shisa8, Tfap2c, Col9a1, OR5P2,
Eppin, Nhs, Pag1, Psors1c2, Epsti1, Mettl13, Rad21l, Krt26, Spred1, Ust, Alas2, Klk13, ZNF334, Elfn1, Or1n2, Akap3, Ubqlnl, Oprk1, Tmem213, Zfp296, Krt20, Prr11, Garin5b, Or6n1, C1ORF94,
Unc5d, Heph, Slc23a1, Npsr1, Lif, C11ORF87, Clec12a, Gabra5

Down-regulated or lower (292):
Ints2, Pspn, Cbln1, Tceal7, Sp3, Or4d11, Spata21, Vsx1, Serpinb2, Odf1, Entpd3, Dkk4, Mgst3, Il9r, Klrg1, Or4c15, Grm6, Adgrf2, Cby3, Rnase13, Hus1b, LOC100506944, Nmu, Rpe65, Lhx2,
Hoxc4, Casr, Fez2, Gtsf1, Npbwr1, H2bc3, Prdm6, Rem2, Tspan8, AU040320, Mpp2, Nfil3, Srcin1, Epha6, Zmynd12, Acin1, Igfbp2, Crb2, Camkk1, Ttll6, Il17ra, Snph, Nr4a1, Angpt4, Fgf12,
Gjd4, Vat1l, Fbxl21, Mael, Rab25, Sycp2l, Cxcl13, Glod5, Cabp7, Frs3, Hes5, Syt10, Riok1, Psma8, C1ORF68, Igsf5, KIAA1755, Abcd2, Cilp2, Cdhr5, Vgll3, Ugt8a, Hcst, Teddm1a, C9ORF117,
Grb7, Il23a, Rbsn, Slpi, Adnp, C17ORF99, Clec4e, Tff2, Cldn22, Sqle, Or6c2, Plin1, Fabp7, Spata3, Nr1i2, Prdm8, CST9L, Cldn20, Fat3, Adamts4, Tlr5, Ctxn2, Tppp2, Fgf17, Il1f10,
Fga, Clec4a2, Gpr119, C4ORF51, Irx6, C10ORF90, Thbs4, Dscc1, Or13c3, Crisp2, Dgkk, Lrrtm1, Pnpla5, LOC102723475, Cyp11a1, Fras1, Dmxl1, Pcsk1, Or52a5, Frem1, Tmem163, Spaca3, A1cf, Smug1, Atp6v0d2,
CYP2B6, Kif15, Olfml2a, Creb3l3, C20ORF141, Nrg3, Tex13b, Ucp1, Rgs7bp, Cntn3, Nnat, Zcwpw1, H2ac21, Ces4a, C2ORF72, Pcf11, Bdkrb1, Cplx1, F11, Fscn2, Slc35e3, Psma6, ZNF558, Mfap3, Ly6g5c,
Capn11, R3hdml, Slc25a41, Rassf10, Shox2, Slurp1, Hmgcs2, Patl2, H4c4, Lrrn1, Lrp8, Lrit2, Serpini2, Ffar1, Sh2d4b, Gpr18, Ccdc148, Tmem184a, Epha8, Sox30, Htr3a, Depdc1a, Dlx4, Sema4f, Spp2,
Gspt2, Pskh1, Dusp5, C20ORF85, Amdhd1, Exph5, Gip, Rhov, Tspan10, Wdr12, Gprin3, Dnajb13, Alox15, Parp11, Tnfrsf11b, Adh7, Ak5, Cgn, Tal2, Myl4, Sucnr1, Adgrf3, Gpr52, Igfbp1, ZNF483,
Rab20, Slc17a7, C17ORF75, Scarf1, Ascl3, Sema3e, Fcer1a, Spon2, Oxgr1, Agxt, Iqcc, Tfap2e, Spata9, Tceanc, Or52l1, Bmal1, Rab26, Samd11, C4ORF22, Bnc1, Kcnu1, Ptprn, Acsm3, Scel, Clrn3,
Hoxc6, Cybrd1, Slc5a7, Cfap100, Krt32, Ndst4, Ncapg, Mybphl, Nppc, Catsper1, Cdrt4, Rims2, Cxcl17, Tmem200b, Ptger2, Jazf1, Foxq1, Pmfbp1, SAA2-SAA4, Myl7, Rab39a, Cidec, Cdh3, Slc22a3, Ap3b2,
Wscd1, Garin4, Cadps, Clvs1, Bhlhe22, Zfp711, Tmem229a, Cfap52, Or14j1, Kbtbd8, Or11h6, Gtse1, Cfi, Txlnb, C19ORF12, Cst8, Orc1, Cpa4, B4galnt4, Bpifa3, Cspg5, Ubd, Ikbke, Rpa3, Or10k2,
Tlx2, Ppp4r4, Catsperq, Pcdhb1, Phlda2, Arg1, Il19, Bmp3, Kcna2, CCL3L3, Usp43, Fuca1, Cd160, Lrfn2, Pdcl2, Lyzl1, Tarm1
